Organism: Homo sapiens
Source: Harmonizome dataset LINCS L1000 CMAP Chemical Perturbation Consensus Signatures
Set type: small molecule perturbation
Association: gene-small molecule associations by differential expression of gene following small molecule perturbation
Measurement: gene expression by L1000 assay

Increased expression (202):
RAB8B, GLOD4, SMCP, ARL4A, ZNF324, RALGDS, TSPAN5, ASIC4, CMC2, BCL3, ENY2, MAPK8IP3, PDP1, TFAM, NRN1, ZNF778, POLR1D, ODF1, MTF2, EIF1B, G0S2, MYL12B, SKI, POU3F2, EGR1,
GTPBP8, KAT6A, POM121L9P, ERH, CATSPERZ, RAB31, CRYGB, MAP3K3, FASTKD3, BAALC, TRIB1, STAG3, CD58, TMEM50B, SPI1, OLIG2, AP5M1, RNF19A, MAPKBP1, ZNF136, GMNN, CAPZA2, BMAL1, PARD6A, SNRPG,
SLC25A32, CYP2A13, ZNF669, PRSS21, AKIRIN1, S100A3, SPTSSA, BMX, C1D, ADAM15, CD52, EIF1AX, MTCL2, ATP5F1E, CAV2, PHEX, SNAPC1, FLCN, MYC, RAB5IF, NAPG, ISG20L2, WTAP, USP36, HERC2P3,
MPC1, YBX2, CGGBP1, PMS2P3, GOLPH3, BCL6, CNTN1, SCAMP1, BET1L, NFIB, GOLGA8A, CNIH1, ANKRD7, DDX39A, CCL23, VAPA, CCR6, MAGEH1, PTPN21, SAV1, LYRM2, HOMER1, ADAM17, OSMR, KLF9,
PDE2A, CLDN5, ZC2HC1A, ANAPC2, TBC1D15, SHC3, SMARCD2, POLR2K, GPR19, TNP1, CHIC2, AUP1, KLHL36, FRMD4A, ROPN1B, ARHGAP4, NIP7, SASH3, HPRT1, DCAF16, ELP5, EMC8, BCAP29, TIPRL, SMURF2,
HNMT, NDRG2, DCK, DCAF7, ZNF614, AKAP13, EGR2, ERO1A, ABCC3, SH3TC1, ARSJ, SLC6A15, ANAPC10, PIP5K1A, PLK3, COL4A3, TMEM184C, HESX1, NME6, UBE2W, C2orf72, DUSP21, NRG2, SREK1IP1, UBE2D1,
SPSB3, MAOA, DCAF13, F5, LYPLA1, YJU2B, LRRC1, KAT8, CSGALNACT1, SELENOF, ZNF410, CR2, SIN3B, SMCO4, TM4SF5, OMG, CITED1, IFNGR1, CDH17, IL18, GFAP, ANKRD12, CIAO2B, CSNK1D, PDHA2,
CDKN3, PRELID3B, SDC2, PKD1, FKBP1A, MYCBP, ICOS, CLDN7, CCT8L2, SLC25A30, GMCL1, RGP1, MAN2B1, VEZF1, HSD17B2, ACSBG2, CTTN, AKAP4, PCGF1, MTMR6, RBM7, PMS2P5, SCN2A, RGS17, ZSWIM8,
C1QA, FERMT2

Decreased expression (236):
SMARCAL1, HOMER2, ECPAS, HTATSF1, TIMELESS, MYOF, ARMH3, FYCO1, COL5A2, TUBB1, AARS1, CNOT1, ATIC, ATP2C1, IQGAP1, PSIP1, TRIP12, HSP90AB1, SEC14L5, SLC38A10, GALNT2, PDCD11, HSPA4, TBXT, DHX57,
LRPPRC, XRCC5, CASC3, LTA4H, TAP2, HARS1, GSTM5, PYGL, PSMD1, UPF2, EPRS1, KCND1, CDC16, PNOC, FAM20B, GP2, AIFM1, FOCAD, CKAP5, MSH2, KLF8, AVEN, SLC17A1, TMEM140, MBD1,
IK, CTNNBL1, CIT, PDS5A, NBR1, AP3B2, MTHFD1, NUCLEOLIN, SPAG7, ATP5F1B, RGSL1, GFI1B, POLA1, RUFY1, NUP133, NIBAN1, NQO2, MAP4K4, MTOR, EIF4B, KIF13B, KRT6A, RRP1B, R3HDM1, NEO1,
PAIP2B, LARP4B, ANAPC1, GCN1, CDK2, CNP, MYL6B, CDH1, TMEM35A, PDE6B, RACK1, FSCN1, PITRM1, EFNA1, MAP4, MS4A2, CDH6, TNKS, LGR5, QDPR, UPF3B, COX15, HNRNPU, PSMD4, ENPEP,
INTS9, RUVBL1, HLA-C, COBLL1, ANKRD27, AGPAT1, CSE1L, SELP, KDM1A, FAF1, GLA, DBN1, MMS19, NOL9, NUP88, GZMH, HSPB1, PCBD1, RARS1, PTPRN2, CCT4, XRCC6, TMEM97, SAE1, MARS1,
LARP1, ORC1, NRDC, IL13RA1, AATF, TRPV5, KDM3B, TTC39A, DCAF1, ABCC4, ABCF1, IDO1, BLMH, ITGB1BP2, MYCL, VCP, MAD1L1, PGD, THOC2, PLAA, EHMT2, JCHAIN, TRAFD1, DRD3, P2RY14,
TTN, KCNJ15, COL21A1, APC, EIF4G3, TULP4, VPS35, HNRNPA1, MDC1, HNRNPM, ACTN3, GFRA3, ADGRE3, ZC3H4, PSME3IP1, RPA2, MDN1, NDUFA10, NPY1R, ZNF638, TPR, PDLIM1, PAAF1, MSRB2, EGOT,
PFKM, CEP162, WBP1L, RBPMS, IFNA10, FAM174B, H2BC14, SERPINH1, RAB3GAP1, PSMC5, RBM19, CCDC81, LRBA, TECPR2, GLG1, NFX1, GLRA3, DYNC1H1, IFITM1, NACAD, GYG2, FASLG, CLTB, CYFIP1, PIAS4,
JAK1, DDX60, SRBD1, AP3D1, USP9Y, LY6G6D, BMS1, EZH1, ROCK2, NKG7, KHDRBS1, IFIT1, CCNG1, KMO, FLOT1, GNRH1, CNDP2, PTK2, PSMB4, XPOT, MAN2B2, PLCE1, RBMY2FP, DGLUCY, CD248,
GOT2, EXOSC10, MYBPC2, ADAMTSL3, FSTL1, RTP4, MCM10, KRT76, UBR4, FXYD3, TRANK1

Gene set: BRD-K08939002
